Set: SOSTDC1
Species: Homo sapiens
Database: Harmonizome dataset LINCS L1000 CMAP CRISPR Knockout Consensus Signatures
Description: sclerostin domain containing 1. This gene is a member of the sclerostin family and encodes an N-glycosylated, secreted protein with a C-terminal cystine knot-like domain. This protein functions as a bone morphogenetic protein (BMP) antagonist. Specifically, it directly associates with BMPs, prohibiting them from binding their receptors, thereby regulating BMP signaling during cellular proliferation, differentiation, and programmed cell death. [provided by RefSeq, Jul 2008] (NCBI Entrez Gene Database, 25928)
Link: https://ncbi.nlm.nih.gov/gene/25928
Set type: gene perturbation
Association: gene-gene associations by differential expression of gene A following perturbation of gene B
Measurement: gene expression by L1000 assay

Increased expression (250):
MAP7 PTK2 GAPDH EPCAM SLC39A8 ADGRF5 MECOM ZDHHC6 AKR1C3 SH3BP4 PHACTR2 ADIRF ID1 TIMP3 SGK1 CADM1 MYOF KRT18 TNS3 DOCK9 ARHGAP29 MET EFNB2 NPR3 SCD
AUTS2 IFI27 CTBP2 VAMP8 PLS3 CDH11 SPINK2 ENC1 ACAT2 WASL MBL2 SPATS2L TJP2 DNAJA3 AMOTL2 ANOS1 TM9SF3 FOLR1 RHOBTB3 SCARB2 CPE EXPH5 CXCL14 SPINT2 KLF5
MYO1B NINJ2 COMP ACKR3 ETS2 DDAH1 ATP9A ISG15 SQLE MSLN CTNND1 DSE GATA6 DRAM1 SLC38A1 AHR CREB1 RNASE1 PLXNA2 GPX3 BCAT2 GALNT3 CTSD CKS2 AMIGO2
KMT5B ANXA3 DACH1 USP7 CACNA2D2 GNAS RC3H2 RIDA LIMCH1 BAD TMEM176B PIEZO2 FTH1 EHF AGAP1 KRT19 TRMT112 FLRT3 SLC26A2 RIN2 ELOB CDS1 ADCY9 ERBB4 PCLAF
TASOR2 REEP1 S100A4 SH3YL1 SMAD6 LPCAT1 DAPK1 NECTIN3 MYO6 ZDHHC11 ASCL1 CLIC5 PPL NKX2-1 FRY SERPINA1 GALNT6 CLDN3 NOTCH2NLA ABLIM1 KIF5B PLAAT3 ANGPT1 C2 KHDRBS3
RGS5 CLU TMEM14A AK1 MICAL2 DNAJA1 LUM FAM120A DYNLT1 MFAP2 IQCK EMP2 LGR4 MACROH2A1 ARF4 ABCG1 RFTN1 PNN NMU IL1R1 BAZ2B CLEC2B ALDH3A2 CHST15 COBLL1
VNN1 PRKCZ PFDN4 CDH1 CBX1 NAV2 SYNJ2 CPB1 TM4SF1 PDXDC1 PODXL ELN KCNJ15 DDC FOXF1 SFTPB MIR22HG NBPF10 MYO5C CRLF1 DMTF1 EIF4G1 EXT1 ACOT13 SMPDL3A
COX17 SEPTIN4 GRK2 SLCO3A1 BGN EPAS1 ABAT NDNF DSP H2BC5 FOXA2 MARCHF6 EZR NEAT1 TOB1 PLEKHM1 CCNG2 RCN2 MYRF ZMIZ1 BBIP1 RAD21 SOX9 SNRPG ABHD2
AOPEP TCF12 HSPA5 WSB1 ID3 ATP13A3 SCNN1A PRSS8 PERP SLC14A1 MEIS1 SPIN1 CD46 KIF14 SLC27A2 RAB1A TBC1D12 RABGAP1 HIP1 SDC4 ERG28 LRP2 ZBTB38 LOX SRP14
TMEM41B BCAR3 SLC7A11 DHX15 SFTPA2 BLTP1 CHN2 CLEC3B CEMIP LAMP5 HNRNPH3 AOC1 SORL1 SOX4 PTK2B SCRG1 DLG1 GNG10 RHOD NR2C1 STEAP4 MED13L PCSK6 GAB2 EFR3A

Decreased expression (248):
LTF, MAGEA3, GLOD4, S100A9, MT1X, KRT15, S100A7, NIBAN1, PRAME, LY6D, CCL5, RPS4Y1, NDN, SRPX, SFRP1, CXCL5, IKBKE, JCHAIN, CNN1, IL7R, APOD, DES, FGB, PIP, ALDH1A2,
CXCL8, NLRP2, BHLHE41, LBH, NEFH, RARRES1, PLBD1, TNC, NRN1, KRT13, DLK1, LMOD1, NTS, POU2AF1, MAGEA12, SYNGR3, CHRDL1, IL1RN, STEAP1, CD40, CHEK2, TYRP1, PRKCA, TRIB2, GAS1,
AKAP7, KCNMB1, KYNU, GABRP, FGG, PI3, EIF5A, RCAN1, TMX4, FABP7, MME, NELL2, SORBS1, SLC6A8, DIRAS3, CSGALNACT1, DNMT3A, IL2RG, PDLIM4, ITK, TUBB2A, IFI16, SLC5A6, SYNM, TPM2,
DUSP5, SPINK5, BIRC3, SPON2, AKR1B10, NES, TMEM158, ACTG2, S100A8, AKAP12, SMTN, PMEL, AK4, SCGB2A2, MAL, MT1G, SLC2A3, DCT, SNCA, PDZK1IP1, MMP12, CD38, MDK, COL15A1, MYBPC1,
CD8A, SMARCD2, CYP1B1, KDM5D, TCN1, CSTA, MT1HL1, PRKCB, MT1H, TADA2A, KRT1, AQP3, EGR2, CPQ, GPD1L, GPM6B, KLF11, SLC4A1, DEFB1, OLFM4, CD3E, ENO2, SERPINB9, MRM3, GSPT2,
CFD, MMP7, NID1, TP63, TMEM45A, KCNJ16, HLA-DRB1, APOBEC3B, HNRNPL, MZB1, PRF1, PENK, CST7, ROBO1, KRT5, LAMA4, PTPRZ1, CXCL12, HOMER1, S100B, CD247, SELL, LPAR6, MUC5B, CCL22,
CLDN8, MIPEP, DHRS2, EGR3, KMO, ITM2A, FGA, KLRB1, LDB3, ALOX5, TXNL4B, PEG3, HSPB7, STAT4, MAGEA1, SERPINB4, CRK, PDE8B, S100A12, GATM, CD2, CBR3, DAXX, SERPINB3, PRKCQ,
STAT5A, PUF60, COCH, FKBP11, NCAM1, PDE4B, GZMK, GREM1, ERAP1, TOR3A, CCL21, CBX7, AFP, CCL4, TIMM17B, CD74, LY75, EMP3, LCN2, COL6A2, XCL1, LEF1, HCLS1, ETV5, SAMHD1,
OSTM1, SOAT1, DNAJC7, LCP1, MIA, DDX11, CTPS1, UGT2B28, CTSS, KLRD1, CNP, GDF3, TRIM68, HLA-DOB, GSDME, BCL11B, PLGRKT, TFAP2C, IRF4, CSRP3, SERPINF1, LRP4, UCHL1, FHIT, SUB1,
NKG7, ZNF586, GYPC, GUCY2C, TEAD4, C1orf115, TYR, CTSW, ATF3, CEP15, TSPYL5, KLK13, DUSP2, MAGEA4, ALOX5AP, SPRR3, PLP1, ISLR, ALAS2, COPS7A, HOXB2, ARHGAP6, CD1C
